Temsirolimus_HS-578T
Homo sapiens, Harmonizome dataset Tahoe Therapeutics Tahoe 100M Perturbation Atlas

Temsirolimus perturbation in HS-578T cell line (Tahoe Therapeutics)

Set type: drug perturbation
Association: gene-drug perturbation associations by differential expression of gene following drug perturbation
Measurement: gene expression by RNA-seq

Increased expression (100):
FN1, COL6A3, NAV2, GAPDH, FNDC3B, HIVEP2, HMGA2, PLEC, PLOD2, HIPK2, COL1A1, MTSS1, ZBTB38, CDH13, ERRFI1, FBXL13, BACE2, NRP1, ST3GAL1, ANKH, SMAD3, EXT1, GRB10, FTH1, SOD2,
VMP1, WWTR1, ADAM12, DOCK5, TRIO, NAV1, ITGA5, PALM2AKAP2, ATXN1, SEMA5A, LHFPL2, PDIA5, DLG1, BCAS3, PDLIM5, EFNA5, AVL9, RIGI, ARHGEF10, ABLIM3, MAP4, FNIP1, ATP2C1, ZSWIM6, VCL,
NRIP1, CSF1, HERC4, ITGA2, SLC7A2, MACF1, CHD9, PARP14, ZNF638, LTBP1, PRELID2, FUS, ESYT2, PID1, SREBF2, CAVIN1, UTRN, SLC22A23, KDM4B, SLC6A6, SCD, RND3, RNF220, PACS1, EPAS1,
GFPT2, SMG1, AGO3, VEGFC, KDM7A, SKAP2, ATXN10, CALU, ANKS1A, STAT3, JMJD1C, KDM2A, COG6, AAK1, UBE3C, AGO2, SH3PXD2B, CAMTA1, KLF7, CHST15, DNAAF9, IQGAP1, TAF2, MT1X, NFE2L1

Decreased expression (100):
- VIM (vimentin)
- MT2A (metallothionein 2A)
- SPARC (secreted protein acidic and cysteine rich)
- SERPINE1 (serpin family E member 1)
- NDRG1 (N-myc downstream regulated 1)
- HSP90B1 (heat shock protein 90 beta family member 1)
- TMSB10 (thymosin beta 10)
- PTMA (prothymosin alpha)
- HSPA5 (heat shock protein family A (Hsp70) member 5)
- CADM1 (cell adhesion molecule 1)
- TIMP3 (TIMP metallopeptidase inhibitor 3)
- TM4SF1 (transmembrane 4 L six family member 1)
- IGFBP3 (insulin like growth factor binding protein 3)
- CD44 (CD44 molecule (IN blood group))
- FTL (ferritin light chain)
- RPS3 (ribosomal protein S3)
- ENO1 (enolase 1)
- RPL35A (ribosomal protein L35a)
- TGFBI (transforming growth factor beta induced)
- VCAN (versican)
- TPT1 (tumor protein, translationally-controlled 1)
- RPL11 (ribosomal protein L11)
- B2M (beta-2-microglobulin)
- HSP90AB1 (heat shock protein 90 alpha family class B member 1)
- RPS8 (ribosomal protein S8)
- RACK1 (receptor for activated C kinase 1)
- IER3 (immediate early response 3)
- ERO1A (endoplasmic reticulum oxidoreductase 1 alpha)
- RPL26 (ribosomal protein L26)
- HMGA1 (high mobility group AT-hook 1)
- RPL13A (ribosomal protein L13a)
- RPL37A (ribosomal protein L37a)
- PABPC1 (poly(A) binding protein cytoplasmic 1)
- RPL23 (ribosomal protein L23)
- PDE10A (phosphodiesterase 10A)
- RPL12 (ribosomal protein L12)
- LGALS1 (galectin 1)
- RPS19 (ribosomal protein S19)
- IFI6 (interferon alpha inducible protein 6)
- RPS6 (ribosomal protein S6)
- PGK1 (phosphoglycerate kinase 1)
- QKI (QKI, KH domain containing RNA binding)
- UBR5 (ubiquitin protein ligase E3 component n-recognin 5)
- TPM4 (tropomyosin 4)
- GBE1 (1,4-alpha-glucan branching enzyme 1)
- RPS12 (ribosomal protein S12)
- LOC112694756 (uncharaterized LOC112694756)
- CSDE1 (cold shock domain containing E1)
- CALR (calreticulin)
- RPS14 (ribosomal protein S14)
- RPL18 (ribosomal protein L18)
- NAP1L1 (nucleosome assembly protein 1 like 1)
- IGFBP7 (insulin like growth factor binding protein 7)
- SF3B2 (splicing factor 3b subunit 2)
- CALD1 (caldesmon 1)
- HLA-A (major histocompatibility complex, class I, A)
- LOX (lysyl oxidase)
- HLA-B (major histocompatibility complex, class I, B)
- USP3 (ubiquitin specific peptidase 3)
- UQCRB (ubiquinol-cytochrome c reductase binding protein)
- INHBA (inhibin subunit beta A)
- RAD21 (RAD21 cohesin complex component)
- RPL7 (ribosomal protein L7)
- COL6A1 (collagen type VI alpha 1 chain)
- RHEB (Ras homolog, mTORC1 binding)
- CALM1 (calmodulin 1)
- ENO2 (enolase 2)
- RAB2A (RAB2A, member RAS oncogene family)
- EIF4G2 (eukaryotic translation initiation factor 4 gamma 2)
- RPL5 (ribosomal protein L5)
- SERPINE2 (serpin family E member 2)
- ADAMTS6 (ADAM metallopeptidase with thrombospondin type 1 motif 6)
- PTP4A2 (protein tyrosine phosphatase 4A2)
- YBX1 (Y-box binding protein 1)
- MATR3 (matrin 3)
- EDIL3 (EGF like and discoidin domains 3)
- EIF1 (eukaryotic translation initiation factor 1)
- PRRC2C (proline rich coiled-coil 2C)
- RPS25 (ribosomal protein S25)
- BHLHE40 (basic helix-loop-helix family member e40)
- RBPJ (recombination signal binding protein for immunoglobulin kappa J region)
- SEPTIN7 (septin 7)
- TOP2A (DNA topoisomerase II alpha)
- RPL17-C18orf32 (RPL17-C18orf32 readthrough)
- CALM2 (calmodulin 2)
- POSTN (periostin)
- HNRNPU (heterogeneous nuclear ribonucleoprotein U)
- CD59 (CD59 molecule (CD59 blood group))
- ZNF292 (zinc finger protein 292)
- FGFR1 (fibroblast growth factor receptor 1)
- NAMPT (nicotinamide phosphoribosyltransferase)
- CLINT1 (clathrin interactor 1)
- MRPS6 (mitochondrial ribosomal protein S6)
- H1-0 (H1.0 linker histone)
- MAP1B (microtubule associated protein 1B)
- LDHA (lactate dehydrogenase A)
- RPS17 (ribosomal protein S17)
- GOLGA4 (golgin A4)
- HYCC1 (hyccin PI4KA lipid kinase complex subunit 1)
- TFG (trafficking from ER to golgi regulator)
